Organism: Homo sapiens
Source: Harmonizome dataset LINCS L1000 CMAP Signatures of Differentially Expressed Genes for Small Molecules
Set type: small molecule perturbation
Association: gene-small molecule associations by differential expression of gene following small molecule perturbation
Measurement: gene expression by L1000 assay

Increased expression (40):
- 1060P11.3
- AARS1 (alanyl-tRNA synthetase 1)
- ADM (adrenomedullin)
- AHNAK2 (AHNAK nucleoprotein 2)
- AMPH (amphiphysin)
- ARG2 (arginase 2)
- ASNS (asparagine synthetase (glutamine-hydrolyzing))
- CADM1 (cell adhesion molecule 1)
- CCK (cholecystokinin)
- CD9 (CD9 molecule)
- CHRDL1 (chordin like 1)
- DDIT4 (DNA damage inducible transcript 4)
- DNAJB2 (DnaJ heat shock protein family (Hsp40) member B2)
- DOK5 (docking protein 5)
- EFEMP1 (EGF-like fibulin extracellular matrix protein 1)
- FADS1 (fatty acid desaturase 1)
- FHL1 (four and a half LIM domains 1)
- FHL2 (four and a half LIM domains 2)
- G0S2 (G0/G1 switch 2)
- GPNMB (glycoprotein nmb)
- HSPA1A (heat shock protein family A (Hsp70) member 1A)
- IGFBP5 (insulin like growth factor binding protein 5)
- IL1R1 (interleukin 1 receptor type 1)
- INSIG1 (insulin induced gene 1)
- KLF6 (KLF transcription factor 6)
- KRT7 (keratin 7)
- MME (membrane metalloendopeptidase)
- NEFL (neurofilament light chain)
- NIBAN1 (niban apoptosis regulator 1)
- NUPR1 (nuclear protein 1, transcriptional regulator)
- PCK1 (phosphoenolpyruvate carboxykinase 1)
- PHGDH (phosphoglycerate dehydrogenase)
- RCBTB2 (RCC1 and BTB domain containing protein 2)
- SST (somatostatin)
- TMEM100 (transmembrane protein 100)
- TNNT1 (troponin T1, slow skeletal type)
- TP53I3 (tumor protein p53 inducible protein 3)
- TSC22D3 (TSC22 domain family member 3)
- UPP1 (uridine phosphorylase 1)
- VEGFA (vascular endothelial growth factor A)

Decreased expression (33):
HMG20B F12 CD44 FUCA1 ESR1 SOX4 TGFBR2 RPL36 NUP210 SOX9 LEF1 PLAC8 SLC35F2 PLPP2 PIK3R1 SERINC5 LGR5 DUSP6 PRPF4 TM4SF1 SERPINE2 AKAP1 QDPR ALDH18A1 TFRC
COL3A1 RRP1B NOLC1 MYB MARCKSL1 MAP7 TLE1 ERLIN1

Gene list: BRD-K85606544_HKI-272_SW948_6.0_h_10.0_um
